lidoflazine-3201
Homo sapiens, Harmonizome dataset CMAP Signatures of Differentially Expressed Genes for Small Molecules

Set type: small molecule perturbation
Association: gene-small molecule associations by differential expression of gene following small molecule perturbation
Measurement: gene expression by microarray

Increased expression (99):
- AGAP2 (ArfGAP with GTPase domain, ankyrin repeat and PH domain 2)
- ANTXR1 (ANTXR cell adhesion molecule 1)
- APLP1 (amyloid beta precursor like protein 1)
- ARHGAP33 (Rho GTPase activating protein 33)
- ATG10 (autophagy related 10)
- AZU1 (azurocidin 1)
- B4GALT6 (beta-1,4-galactosyltransferase 6)
- BLVRA (biliverdin reductase A)
- CACNB1 (calcium voltage-gated channel auxiliary subunit beta 1)
- CASP10 (caspase 10)
- CCDC71 (coiled-coil domain containing 71)
- CCRL2 (C-C motif chemokine receptor like 2)
- CEP295 (centrosomal protein 295)
- CES1 (carboxylesterase 1)
- CNOT9 (CCR4-NOT transcription complex subunit 9)
- COX6A2 (cytochrome c oxidase subunit 6A2)
- CPNE7 (copine 7)
- CR1 (complement C3b/C4b receptor 1 (Knops blood group))
- CST4 (cystatin S)
- CYP2C9 (cytochrome P450 family 2 subfamily C member 9)
- CYP2U1 (cytochrome P450 family 2 subfamily U member 1)
- DDO (D-aspartate oxidase)
- DNAJA4 (DnaJ heat shock protein family (Hsp40) member A4)
- DSPP (dentin sialophosphoprotein)
- DUSP10 (dual specificity phosphatase 10)
- EPYC (epiphycan)
- ERP44 (endoplasmic reticulum protein 44)
- FBN2 (fibrillin 2)
- FGF1 (fibroblast growth factor 1)
- GAD2 (glutamate decarboxylase 2)
- GLYR1 (glyoxylate reductase 1 homolog)
- GRM7 (glutamate metabotropic receptor 7)
- GSDMB (gasdermin B)
- H2AC18 (H2A clustered histone 18)
- HAMP (hepcidin antimicrobial peptide)
- HNF4A (hepatocyte nuclear factor 4 alpha)
- HOXB3 (homeobox B3)
- ICAM1 (intercellular adhesion molecule 1)
- ING4 (inhibitor of growth family member 4)
- ITGA2B (integrin subunit alpha 2b)
- ITGB3 (integrin subunit beta 3)
- ITPR2 (inositol 1,4,5-trisphosphate receptor type 2)
- KANSL1L (KAT8 regulatory NSL complex subunit 1 like)
- KDM5B (lysine demethylase 5B)
- KLRB1 (killer cell lectin like receptor B1)
- KMT5A (lysine methyltransferase 5A)
- LARP7 (La ribonucleoprotein 7, transcriptional regulator)
- LCOR (ligand dependent nuclear receptor corepressor)
- LDHAL6B (lactate dehydrogenase A like 6B)
- LIG3 (DNA ligase 3)
- MBD3 (methyl-CpG binding domain protein 3)
- MED31 (mediator complex subunit 31)
- MERTK (MER proto-oncogene, tyrosine kinase)
- NCOR2 (nuclear receptor corepressor 2)
- NEFM (neurofilament medium chain)
- NME5 (NME/NM23 family member 5)
- NPR3 (natriuretic peptide receptor 3)
- NRP2 (neuropilin 2)
- OSMR (oncostatin M receptor)
- PCDH12 (protocadherin 12)
- PDLIM5 (PDZ and LIM domain 5)
- PDLIM7 (PDZ and LIM domain 7)
- PIGR (polymeric immunoglobulin receptor)
- PIWIL2 (piwi like RNA-mediated gene silencing 2)
- PLG (plasminogen)
- PLLP (plasmolipin)
- PLTP (phospholipid transfer protein)
- PRB3 (proline rich protein BstNI subfamily 3)
- PRSS21 (serine protease 21)
- PSD4 (pleckstrin and Sec7 domain containing 4)
- PTGDR2 (prostaglandin D2 receptor 2)
- RAPGEF3 (Rap guanine nucleotide exchange factor 3)
- RPL35A (ribosomal protein L35a)
- RPS6KA6 (ribosomal protein S6 kinase A6)
- SAMD4A (sterile alpha motif domain containing 4A)
- SCN2B (sodium voltage-gated channel beta subunit 2)
- SCNN1G (sodium channel epithelial 1 subunit gamma)
- SEMA3B (semaphorin 3B)
- SETD1A (SET domain containing 1A, histone lysine methyltransferase)
- SIRT5 (sirtuin 5)
- SLC17A7 (solute carrier family 17 member 7)
- SLC34A2 (solute carrier family 34 member 2)
- SLCO2A1 (solute carrier organic anion transporter family member 2A1)
- SPAM1 (sperm adhesion molecule 1)
- STAT5A (signal transducer and activator of transcription 5A)
- STEAP4 (STEAP4 metalloreductase)
- STOM (stomatin)
- STS (steroid sulfatase)
- TCF12 (transcription factor 12)
- TCP10L (t-complex 10 like)
- TFR2 (transferrin receptor 2)
- TMPRSS6 (transmembrane serine protease 6)
- TRPC3 (transient receptor potential cation channel subfamily C member 3)
- UBOX5 (U-box domain containing 5)
- YBX3 (Y-box binding protein 3)
- ZBTB7A (zinc finger and BTB domain containing 7A)
- ZFAND5 (zinc finger AN1-type containing 5)
- ZNF208 (zinc finger protein 208)
- ZNF814 (zinc finger protein 814)

Decreased expression (98):
PLEKHB1, KCTD7, CARF, MATK, TPCN1, EMID1, FBXW4P1, WNT10B, KRTAP2-4, GEMIN8, MAPK8IP1, LATS1, CD53, ZNF230, GBP2, WDR62, SNAPC2, MCOLN1, AOC2, HYAL3, FGL1, FLCN, VIM, NECTIN3, NSD1,
CXCR2, SLC68A1, GIT1, NNAT, PSAT1, KCNK15, ZBTB39, RAD54L2, LYZ, COQ8B, MUC3A, TOP6BL, NLRX1, DENND4A, TRAPPC14, IDI2-AS1, NDRG1, MPO, GPX1, RNF122, HSPA1L, LPAR4, CACNA2D2, DENND5B, SLC12A8,
CLCN5, CDH10, RELN, CCNK, SCNN1B, KBTBD11, NRSN2, WDR91, LDHB, SUN2, GAMT, RASSF8, ZNF304, H2BC10, EPHA2, FLRT3, FLJ21369, PACS1, ART1, TCP10L3, CHRM3, OTUB2, ZNF137P, CAMKV, OVGP1,
CLIC2, WLS, ERCC2, RNF43, NEK11, FOXRED2, ZSCAN2, STAG3L4, SLC26A4, AIPL1, SRGN, ANXA2P3, CD82, LINC03124, GABRG2, SLC67A1-AS, ULBP2, SLC9A1, CDKN2D, TBC1D17, PADI1, SUZ12P1, MCC
